CPC006 VCAP 6H-BRD-K60219430-10.0
Homo sapiens, Enrichr library LINCS L1000 Chem Pert

Set type: genes differentially expressed after treatment with a drug or compound
Resource: https://clue.io/

Up-regulated or higher (70):
ARHGAP28 SLC26A1 ASRGL1 IFT122 DLGAP1 CHRDL1 AKR1C3 CLCN7 ZNF83 ABCA5 ALDH18A1 GPR12 ZNF821 CASQ2 MYO1F CIZ1 NOTCH1 HYOU1 BATF CDC14B APOE ANXA11 HLA-DRA ABL1 BAX
DSG2 ABCA6 CFAP45 DNAJC9 CLTA XBP1 GNB5 TMT1A OPRM1 CLPX AKT1 TMEM230 NAXD GMNN AKAP13 ENPP1 CDC25B CDC20 MSH6 GULP1 SYK EHD1 YIPF1 CACYBP CD164
CBFA2T2 SPP1 COL1A1 SORBS3 DCAF11 KBTBD11 ADH5 CA12 ZWINT EPPK1 ZXDC CDK2 EP400 NTRK2 KLHL22 LAMB4 GNAI3 ZWILCH DLGAP4 ASPH

Down-regulated or lower (63):
ACTB AGL ANKRD36BP2 APAF1 ARHGDIB ARHGEF10 ARHGEF40 ARMH3 ASB1 ATP5MJ BAD BLVRA BTN3A1 CASP10 CCNC CD47 CD84 CD86 CDKL5 CES3 CNIH1 COL4A6 COL5A1 CTRB2 CTTN
CYLD DAXX DDX31 DEGS1 ESS2 FERMT2 FUBP1 GCAT GFI1B GPATCH3 GPLD1 GRK3 GUCA2B H2AZ2 ITGB5 LILRA5 LSR MYL9 OXCT1 POLR1HASP PSME2 RPN1 STAT5B TFDP1 WASF3
ZC2HC1C ZNF783 ZNF79 ZNF839 ZNF84 ZNHIT2 ZNHIT6 ZNRF4 ZP2 ZSCAN12 ZSCAN16 ZYX ZZEF1
